Organism: Homo sapiens
Source: Enrichr library LINCS L1000 Chem Pert
Set type: genes differentially expressed after treatment with a drug or compound
Resource: https://clue.io/

Up-regulated or higher (3):
- AASS (aminoadipate-semialdehyde synthase)
- FLJ42627 (uncharacterized LOC645644)
- PTK2B (protein tyrosine kinase 2 beta)

Down-regulated or lower (4):
- ATF1 (activating transcription factor 1)
- API5 (apoptosis inhibitor 5)
- DDX3X (DEAD-box helicase 3 X-linked)
- RECK (reversion inducing cysteine rich protein with kazal motifs)

Gene list: CPC009 PC3 6H-BRD-K14027855-10.0
